Gene set: Glutamatergic Neuron Gene Module M14 From Cerebral Cortex PMID18849986
Species: Mus musculus
Database: Enrichr library HDSigDB Mouse 2021
Study: PMID:18849986
Set type: gene signatures collected for Huntington's disease research
Resource: https://www.hdinhd.org/

Genes (100):
- Aagab (alpha- and gamma-adaptin binding protein)
- Abr (active BCR-related gene)
- Add1 (adducin 1)
- Alms1 (ALMS1, centrosome and basal body associated)
- Anxa11 (annexin A11)
- Ap1s1 (adaptor protein complex AP-1, sigma 1)
- Ap2a2 (adaptor-related protein complex 2, alpha 2 subunit)
- Arhgdia (Rho GDP dissociation inhibitor alpha)
- Arhgdig (Rho GDP dissociation inhibitor gamma)
- Arhgef4 (Rho guanine nucleotide exchange factor 4)
- Arpc4 (actin related protein 2/3 complex, subunit 4)
- Atp6v0a1 (ATPase, H+ transporting, lysosomal V0 subunit A1)
- Atp7a (ATPase, copper transporting, alpha polypeptide)
- Atxn10 (ataxin 10)
- Brsk2 (BR serine/threonine kinase 2)
- Cacnb4 (calcium channel, voltage-dependent, beta 4 subunit)
- Capzb (capping actin protein of muscle Z-line subunit beta)
- Clptm1 (cleft lip and palate associated transmembrane protein 1)
- Cntnap2 (contactin associated protein-like 2)
- Cotl1 (coactosin like F-actin binding protein 1)
- Crot (carnitine O-octanoyltransferase)
- Csnk1d (casein kinase 1, delta)
- Cspg5 (chondroitin sulfate proteoglycan 5)
- Dapk3 (death-associated protein kinase 3)
- Dpysl4 (dihydropyrimidinase-like 4)
- Ess2 (ess-2 splicing factor)
- Exoc7 (exocyst complex component 7)
- Exog (exo/endonuclease G)
- Extl3 (exostosin-like glycosyltransferase 3)
- Fscn1 (fascin actin-bundling protein 1)
- Fuca1 (fucosidase, alpha-L- 1, tissue)
- Glyr1 (glyoxylate reductase 1 homolog (Arabidopsis))
- Grik5 (glutamate receptor, ionotropic, kainate 5 (gamma 2))
- Grk2 (G protein-coupled receptor kinase 2)
- Gtf2f1 (general transcription factor IIF, polypeptide 1)
- Igfbp2 (insulin-like growth factor binding protein 2)
- Inpp4a (inositol polyphosphate-4-phosphatase, type I)
- Jph3 (junctophilin 3)
- Kcnab2 (potassium voltage-gated channel, shaker-related subfamily, beta member 2)
- Kcnip2 (Kv channel-interacting protein 2)
- Kif3c (kinesin family member 3C)
- Ly6h (lymphocyte antigen 6 family member H)
- Mapk8ip2 (mitogen-activated protein kinase 8 interacting protein 2)
- Mapk8ip3 (mitogen-activated protein kinase 8 interacting protein 3)
- Mapre3 (microtubule-associated protein, RP/EB family, member 3)
- Mapt (microtubule-associated protein tau)
- Mark2 (MAP/microtubule affinity regulating kinase 2)
- Mfn2 (mitofusin 2)
- Ncdn (neurochondrin)
- Nucb1 (nucleobindin 1)
- Otub1 (OTU domain, ubiquitin aldehyde binding 1)
- P4hb (prolyl 4-hydroxylase, beta polypeptide)
- Pcdhga10 (protocadherin gamma subfamily A, 10)
- Pcdhga11 (protocadherin gamma subfamily A, 11)
- Pcdhga12 (protocadherin gamma subfamily A, 12)
- Pcdhga3 (protocadherin gamma subfamily A, 3)
- Pcdhga5 (protocadherin gamma subfamily A, 5)
- Pcdhga6 (protocadherin gamma subfamily A, 6)
- Pcdhgc3 (protocadherin gamma subfamily C, 3)
- Phip (pleckstrin homology domain interacting protein)
- Pkd1 (polycystin 1, transient receptor potential channel interacting)
- Plec (plectin)
- Pms1 (PMS1 homolog 1, mismatch repair system component)
- Pnma2 (paraneoplastic antigen MA2)
- Polr2e (polymerase (RNA) II (DNA directed) polypeptide E)
- Ppp5c (protein phosphatase 5, catalytic subunit)
- Prrc2c (proline-rich coiled-coil 2C)
- Psap (prosaposin)
- Ptk2b (PTK2 protein tyrosine kinase 2 beta)
- Ptp4a3 (protein tyrosine phosphatase 4a3)
- Ptprf (protein tyrosine phosphatase receptor type F)
- Ptprn (protein tyrosine phosphatase receptor type N)
- Ptprn2 (protein tyrosine phosphatase receptor type N polypeptide 2)
- Rangap1 (RAN GTPase activating protein 1)
- Safb2 (scaffold attachment factor B2)
- Scn2b (sodium channel, voltage-gated, type II, beta)
- Sgsm3 (small G protein signaling modulator 3)
- Sh3glb2 (SH3-domain GRB2-like endophilin B2)
- Slc17a7 (solute carrier family 17 (sodium-dependent inorganic phosphate cotransporter), member 7)
- Snx27 (sorting nexin family member 27)
- Spock2 (sparc/osteonectin, cwcv and kazal-like domains proteoglycan 2)
- Stmn3 (stathmin-like 3)
- Taf1d (TATA-box binding protein associated factor, RNA polymerase I, D)
- Thy1 (thymus cell antigen 1, theta)
- Tm9sf4 (transmembrane 9 superfamily member 4)
- Tmem259 (transmembrane protein 259)
- Tollip (toll interacting protein)
- Tpr (translocated promoter region, nuclear basket protein)
- Tssk2 (testis-specific serine kinase 2)
- Ttll3 (tubulin tyrosine ligase-like family, member 3)
- Tyro3 (TYRO3 protein tyrosine kinase 3)
- Ubap2l (ubiquitin-associated protein 2-like)
- Ube2i (ubiquitin-conjugating enzyme E2I)
- Ube3b (ubiquitin protein ligase E3B)
- Wdr1 (WD repeat domain 1)
- Ykt6 (YKT6 v-SNARE homolog (S. cerevisiae))
- Ypel1 (yippee like 1)
- Zer1 (zyg-11 related, cell cycle regulator)
- Zfc3h1 (zinc finger, C3H1-type containing)
- Zfyve26 (zinc finger, FYVE domain containing 26)
